Nsun2 KO mouse GSE39480 sample 2515
Mus musculus, Enrichr library Gene Perturbations from GEO

Study: GSE39480
Set type: genes differentially expressed after knockdown, knockout, mutation or overexpression of the named gene
Resource: http://www.ncbi.nlm.nih.gov/geo/

Up-regulated or higher (248):
2210011G09Rik, 2900060B14Rik, 4930455G09Rik, 4930522L14Rik, 6330415B21Rik, Acaa2, Adam7, Agtr1a, Agtrap, Akr1c12, Akr1c19, Aldh3a1, Armcx2, Armcx3, AW549877, Bag3, BC028528, BC034090, Btnl10, C130023A14Rik, C1s1, Cadps, Camk2n1, Cav1, Cbfb,
Cbr2, Ccn4, Ccne2, Cd200, Cd47, Cd59a, Cd59b, Cdh16, Clec2d, Crlf1, Ctsc, Ctsl, Cuzd1, Cygb, Cyp2s1, Cyth2, D4Ertd681e, Dab2, Dctn1, Defb18, Defb20, Defb23, Defb28, Defb42, Defb45,
Defb51, Dpt, Dusp6, Eif2ak2, Eif2s3x, Emp1, Eppin, Erdr1x, F13a1, F2r, Fahd1, Fcer1g, Fkbp9, Fnbp1l, Folr2, Foxj2, Fstl1, Glb1l2, Gm10115, Gm14325, Gm14964, Gm15834, Gm773, Gng10, Gpr88,
Gpx8, H19, H1f0, H1f2, H2bc11, H2bc14, H2bc7, H2bc9, Hba-a1, Hbb-bs, Hbb-bt, Hexim1, Hmgn5, Hoxb7, Hoxd4, Hoxd8, Hsd17b1, Ifitm2, Igf1, Igip, Ildr2, Isg20l2, Kcnk1, Kdelr3, Kdsr,
Lage3, Lamtor1, Lcn2, Lox, Lpl, Lrrc75b, Lsm8, Magea13, Magea2, Magea6, Magea8, Mageb4, Magec2, Map3k1, Marchf8, Marcks, Mbnl2, Mcts1, Mgst1, Mir205hg, Mir503hg, Mmgt1, Mrpl42, Mrpl50, Mrps33,
mt-Nd4l, Myadm, Mycl, Ndn, Ndrg2, Nedd9, Nhlrc1, Npy, Nrep, Nudt11, Nudt19, Nupr1, Id3, Osr2, Oxct1, Pate2, Pdgfa, Pdia3, Pdlim1, Pet100, Phgdh, Picalm, Pik3r3, Pin4, Pip4p2,
Pkia, Plac8, Plac9, Plin3, Pls3, Polr1f, Pramel13, Prm1, Prps1l3, Prxl2c, Ptgr3, Pmp22, Rab26os, Rab7b, Ramp1, Rap2c, Rasd2, Reep3, Reep5, Rhox2e, Rn18s, Rnase12, Rnf145, Rnf168, Rnf208,
Ro60, Rpl36a, Rpl39, Rprml, Rps4x, Rwdd4a, S100a1, S100a11, S100a6, S100a8, Sall2, Samd9l, Scara3, Scd1, Scx, Sdad1, Sel1l3, Septin11, Serinc3, Serp1, Serpina3c, Serpina3g, Sfi1, Sgf29, Spp1,
Sh3bgrl, Slc1a3, Slc29a1, Slc38a5, Slc9a7, Smarce1, Snai2, Snap29, Snx2, Spag11a, Spag11b, Spink11, Spink4, Spink8, Spint5, Sspn, St8sia2, Sult1a1, Svs5, Syde1, Tagln2, Tceal8, Tgfbi, Timm8a1, Tmem256,
Tmem50a, Tmem68, Tnfaip1, Tnfrsf12a, Tnp1, Tpm4, Tpmt, Tram1, Tril, Tshz3, Txnip, Uba3, Ugp2, Ugt1a6b, Vamp8, Vsig4, Wfdc17, Wipf1, Wls, Zfp260, Zfp36l1, Zfp641, Zxda

Down-regulated or lower (352):
Nup107, Rsph3a, Brcc3dc, Spo11, Tuba3b, Brme1, Chic2, Rsph1, Nphp1, D1Pas1, Bcap29, Cetn4, 1700001L05Rik, Ube2u, Lypd4, Hdgfl1, Syce3, Kpna3, D130017N08Rik, LOC100041504, Pigf, Senp2, Sdr39u1, Lpcat3, Parp12,
Mdh1b, Tmem59l, Rexo5, Tdrd6, Fgfr1op2, Rnls, Tex101, Srrt, Strada, Thap4, Catsper2, Cdkl2, Ly6k, Hsf5, Fbxo15, Atxn2l, Sin3b, Olig1, Prss50, Eid3, Garnl3, 0710001D07Rik, Pnma1, Dennd1a, Lrrc34,
Tagap1, Dynlrb2, Psma8, Rfx2, Gsto2, 2700049A03Rik, Cops8, Ruvbl2, Csl, Wdr20rt, Cers3, Inca1, Calr, Ube2t, Csnk2a2, Meikin, Polr1has, Cox6b2, Spg7, Scaf1, Tkfc, Rgs12, Matcap2, Sav1, Tmem259,
Smim24, Spata6l, Cimap3, Ppm1g, Hyls1, Slc27a1, Spag6, H2ax, Slc2a3, Gk2, Aurka, Armc3, Dync2i2, Ccdc136, 1700102P08Rik, Mir17hg, Il4i1, Ccdc92, Fam178b, Isyna1, Cdc20, 4930524B15Rik, Pmpcb, Tekt1, Acot7,
Zfp85, Tdrd9, Zmynd10, Slc25a33, Poli, Kdm5b, Ppp4r4, Chchd6, BC051142, Pwwp3a, Cfap69, Pacrg, Fastkd3, Dgat1, Fabp9, Tpbgl, Morn5, Tubgcp2, Gnptg, Sorl1, Adam32, Drc2, Fam181b, Ift122, Coxfa4l3,
Setx, Cog6, Glrx, Memo1, Poln, Stard6, Lypd11, Spesp1, Dnajc5g, Spdya, Cfap206, Izumo4, Fgfrl1, Stk17b, Txnrd3, 2010015P12RIK, 1700088E04Rik, Ldhc, Mif4gd, Chid1, Chst1, Tdrd7, Klhdc1, Clptm1l, Fam216a,
Ift88, 1700020N18Rik, Trafd1, Clgn, Dnajb3, Ccdc62, Myl10, Pcsk1n, Terb2, Lrrc46, Dcph1, Tcfl5, Meiob, Rangrf, Gm128, Pfn4, Cck, H2-DMa, Cd74, Hspa2, Nsun2, Pla2g6, Mag, Lgals3bp, Hyou1,
Slc68a2, Stpg4, Tmem97, Tsnaxip1, 1700012B09Rik, Ift172, Trpc7, Ncoa5, Stag3, Trrap, Piwil2, Spats1, Tesk1, Ccdc181, Clec2m, Zfp367, Dync2li1, Dmap1, Sugp2, Mcoln1, Piwil1, Trmt10a, Tsacc, Fancd2, Lmntd2,
4930442P07Rik, Tdrd12, H2-Ab1, BC049730, Zfp512b, Hdgfl2, Atp6v0b, Tmprss12, Morc2b, Cox8c, Setd1a, Catsperz, Ms4a13, Gpr19, Dmrtc2, Tcam1, C2cd4a, Rad9b, Ccl21a, Slc25a18, Tdrd5, Gpat2, Lypd9, Rbm44, Sdf2l1,
Syngr4, Dnai1, Mad2l2, Rad51ap2, Cfap65, Psmd8, Pcbp3, Wdr62, Dkkl1, Urb2, Pdrg1, Prpf40b, Tktl2, Acp7, Tesmin, Mtch2, Odf4, Odad3, Cfap263, Kash5, Inhca, Insl6, Ccnyl1, Ccl27a, Pbx4,
Dalrd3, Pbp2, Kdm3a, Catsperg2, Cdk20, Sipa1l2, Spdl1, Ptpn20, Rdh11, Nme5, Eno3, Alyreffm1, Upf1, Zpbp, Zfp42, Cep44, Nomo1, Ndufaf3, Hormad2, Creld2, Zfp653, Gm5878, Kbtbd6, Ccdc192, Cfap45,
Bbs2, Ddt, Gal3st1, Adam5, AK129341, Ift22, Stmn1, Mov10l1, Zbtb32, Kctd19, H2-Eb1, Sncb, Syce1, Stip1, Riiad1, Cct6b, Spink2, Gykl1, P2rx2, 1700003E16Rik, Meioc, Rnf32, Ybx2, Elfn2, B9d1,
Zfp541, Fank1, Sycp1, Tsx, Stk36, Psmc3ip, Phf7, Tcea2, Ccdc163, Rfx8, Cfd, Wdr93, Fam177a, Cfap57, Bltp3b, Dync1i2, Msh4, 1700104B16Rik, Brdt, Pdia6, Apbb3, TCTE3, Pabpc2, Ift81, Ccdc73,
Arfgef2, Zc3h7a, Ube2m, Sccpdh, Sephs2, H2-Aa, Gpn2, Pcgf6, Sgo2a, Prrc2a, Ppp1r35, Daw1, Stk25, Cntd1, Fam229b, Hspb6, Dpep3, Ndufb11b, Prss45, Phtf1, Nae1, Morn2, CCL21C, Pigt, Btaf1,
Lpxn, Rhbdd3
